Organism: Homo sapiens
Source: Harmonizome dataset LINCS L1000 CMAP Chemical Perturbation Consensus Signatures
Set type: small molecule perturbation
Association: gene-small molecule associations by differential expression of gene following small molecule perturbation
Measurement: gene expression by L1000 assay

Increased expression (335):
AMPD1, CASP10, CDC20, PRKCH, GUCA2B, PDK1, NVL, IKZF1, CT62, ADAM10, PPIEL, CANT1, PSORS1C1, TYMS, SPAG4, PACSIN3, CAMK2N1, MANEA, TDRKH, ADCY9, GUCA2A, CAPN3, TFAP2C, DEGS1, SLC9A3,
PRC1, OR7A10, PCNA, E2F2, LALBA, KRT14, GATA3, PRKACB, CEP55, BUB1, TRDN, GSTM2, KIF17, SYNPO2L, SLAMF7, CACNA1B, DNAJC22, SCGB2A2, CPOX, KDM3A, MSI1, PGK2, ZNF41, CENPQ, TMEM45A,
CSN2, CCL27, PADI2, NAAA, AMDHD2, MFAP5, GOLGA2, SLC17A5, PAPPA, TMPRSS4, GOLGA4, NT5E, MLLT11, TAB2, RPLP0, CLDN8, BMP6, KLRK1, HSPA13, CNGA1, PPP2R3A, IDE, FRMD1, MOG, MS4A12,
GLP2R, INSL5, CTSV, BBX, MYOZ1, FRZB, CLK3, PQBP1, TANK, NCAPH, MINDY2, LRRC19, BTN1A1, DHTKD1, OLR1, SLC30A10, REXO5, VPS50, CSN1S1, AURKA, EHF, SLURP1, GALR2, HMGB1, KRT17,
FRMD4B, MYH6, PRSS21, SLC25A21, SCGB1D2, MCOLN1, CLIC3, CATSPERG, TUBAL3, ARMCX6, KMT5A, CETN1, TNPO1, KLRC3, TPBG, SUV39H2, PCYOX1, PRM2, DNAH17, RNASEH2A, AP1M2, RASA2, MAVS, GBA3, PAQR5,
BRCA1, LINC03124, GLRA1, KIR3DL1, ENO3, DTNB, ST3GAL5, MICB, NIN, JUP, PCDHA6, COX6A2, ELF5, ITPRID2, GNG7, SAP30, HBE1, GFRA1, ATP2A1, PJA2, MROH7, KCNV2, CRCT1, COL4A6, SLC5A2,
AK4, SIGLEC7, SOAT1, IL26, MYH7, PPP1R13B, HMMR, CENPN, MYOZ2, ACTL7B, IL36A, S1PR5, ARHGEF26, CCNE2, POU4F3, PHACTR4, CDR2, RNF19A, MAP9, CCN6, HJURP, HHLA2, STAT3, PDE4B, MLLT3,
CNTN6, FABP3, GHSR, VPREB1, DCLRE1A, TADA2A, ALPP, CHRNA4, BCL11B, GINS4, DONSON, NKX2-8, TGFA, DLL3, CRIM1, HAVCR1, TNFSF10, CRISP2, DEPDC1, MEF2A, PLK1, PPP3CC, HK2, CARHSP1, GNAT3,
AQP8, NXPE3, FOXD3, RRM2, SPATA7, HLTF, MALL, KCNK15, MGAT4A, ASPHD1, SLC13A1, EGLN1, TBX1, SPAG5, CPM, CEP135, DNASE2, ANKRD7, LY9, HOXB13, PLEKHA6, LRP12, MC4R, ICAM4, H1-3,
DHRS1, TPTE, INHA, NSFL1C, KPNA5, CHRNA5, DSP, KIF20A, MSN, ACTB, MTM1, CDCA8, CST6, MEAK7, MAGEC2, FAF1, PBK, LDB3, BEX4, OR2B6, TJP3, SIRAL2, ANK3, MYO7A, STAT4,
ACOXL, NEB, ATP8B3, TROAP, AKIP1, CPNE7, RACGAP1, PDE2A, GUCY2D, CAMK4, CKAP5, DDX4, NKX3-2, SNAPC3, FBXO22, KIF23, RETSAT, PRDX4, CKS1B, NRDE2, RFWD3, NKX2-2, SFN, SYNM, CRNKL1,
PTTG2, ETV2, PKP4, FOXB1, MYLK, ZNF254, GSTM1, CITED2, GARNL3, AIRE, CDA, LAX1, ASF1B, NLGN3, TRAT1, KLF1, GSDME, ADAM3A, POU3F3, PRMT2, NLRP2, RAB8A, PPP1R2C, ZNF654, RBMXL2,
P2RX6, DDX42, LYPD3, GOLGA5, MSL2, COL4A5, CYP27B1, PPP4R4, EIF4A1, ROPN1B, DKKL1, TSSK2, DYNLT1, ANKEF1, TRPM6, HSD17B14, RFC1, HNRNPL, CSF2, OR7C1, COPG1, AP4E1, TTK, ASPM, MYEF2,
TRMT44, PLSCR2, F2R, OMP, IQGAP2, RMND1, SLC50A1, ZNF91, HAUS6, SYT5

Decreased expression (286):
NOTCH1, CAPN1, NUP85, PCCA, LINC00667, LTB, SIRT3, REPIN1, CEMIP, GALNS, NOTCH4, RNF43, NPPB, SUMO4, TLR4, CER1, KCTD2, CCL15, SNCAIP, GJA1, RASL11B, SLC7A6, FGF4, APOLD1, NELL1,
CYP1A1, NAT9, COL5A3, KCNQ1, GGA3, ZKSCAN7, EBF2, S100A10, RPRM, FAM66D, NAMPT, R3HDM4, UQCC1, BEX1, COL18A1, CBFA2T3, CXCR5, ARHGEF10L, RUBCNL, POLR1D, SLC16A7, SFRP5, REG1B, CTRB2, PNLIPRP1,
NPAS3, ALDH1L1, TCP10L, CUZD1, PCMTD2, DCAF4, NBEAL2, LRCH1, NEBL, PYGL, PLS3, GPX2, CHAT, GRM1, HEY1, CYP4B1, PCLO, AXIN1, AAK1, REG3A, NCR2, CYB5A, KYAT1, TMEM80, METTL13,
SPG7, PLA2G2A, ABHD2, SAP30BP, GRIN2C, FOXH1, CERS4, USP12P1, HOXB5, SLC6A6, COL6A3, BMP7, ATG16L1, AMT, BCL6, PTCD1, DHDDS, UBA2, TTC9, SWAP70, TMEM43, EDNRB, CFTR, TCF7, YRDC,
TUBB2B, CHST4, UIMC1, DUOX2, MRPS7, FOSL1, POLR2J4, RECQL5, TRIM9, PNPLA2, VPS51, FGR, SZRD1, RCL1, PLXNA2, HSD11B1, EDAR, PGGHG, CNTNAP2, SLC6A14, LGR5, PTEN, NTRK3, THAP11, RGS7,
FAM86C1P, EPS8, HTT, TYW1, MECOM, ADGRL2, WDR59, MLYCD, TRIM8, CARMIL1, ANKRD28, SCGB1A1, PATZ1, TJP2, CST4, ENOPH1, ASPSCR1, FOXP3, ANOS1, AEN, ZPR1, ALPL, ATP1A2, DUSP2, CLPS,
KLHL28, CNR2, ARHGAP24, ANGPT1, TSPAN5, CSNK1G2, BCL11A, CST1, ZNF335, SLC12A4, ANXA2, TTPAL, CLCN7, UCKL1, CEND1, CST3, VEGFB, LSM5, ENGASE, AADAC, RBM19, CRB1, FAM174B, TP53TG1, FAM131B,
SRPX2, HNRNPR, LXN, ZBTB17, NRG2, TMEM260, MRPL20, FADS3, HNRNPAB, NDST2, MTCL2, PROX1, PCYOX1L, MRPL58, FRY, KDR, SPRY2, KCNK7, POR, CPA3, PPM1H, RNF185, MMP13, CTSH, KRTAP5-8,
DNM3, INO80D, INTS11, CAPN10, SETD6, IL23A, SLC15A2, PLSCR1, CLDN6, SNRPE, TBC1D16, CELA2A, VPS8, PRRX1, RCC1L, LY6G6D, RIPOR2, DAB1, CFAP70, RHBG, CDH22, CDO1, GCLC, DKK4, B4GALT6,
ALDH1A1, TXNL4A, ERVMER34-1, ST20, ANXA11, MEG3, AOPEP, GNG3, DCLK2, LHCGR, NOTCH3, ADH7, DEFA5, PITPNC1, MDH2, ANXA2P2, ACSL6, STXBP6, NSUN6, ARHGEF40, GLUL, KHNYN, BICDL1, DACT1, RANBP10,
CD82, TNFRSF10C, MRNIP, AKR1C1, PKNOX2, ERN2, CASKIN2, FMO3, PGAP6, RPGR, TRADD, PIDD1, MIR22HG, CYP26A1, CD2BP2, ATP7B, PSMD12, MAPK11, PAN2, HSD17B4, SPRY1, ZNF8, H3-3B, FILIP1L, TUB,
NFS1, CXCR1, NFATC1, GPLD1, MADCAM1, CEP164, ACSL5, CD36, TLR2, MEIS1, LCK

Gene set: BRD-K20520611
